Organism: Homo sapiens
Source: Enrichr library LINCS L1000 Chem Pert
Set type: genes differentially expressed after treatment with a drug or compound
Resource: https://clue.io/

Up-regulated or higher (144):
- H2BC5 (H2B clustered histone 5)
- PIP5K1B (phosphatidylinositol-4-phosphate 5-kinase type 1 beta)
- SFN (stratifin)
- ALDH7A1 (aldehyde dehydrogenase 7 family member A1)
- CAPN3 (calpain 3)
- ADD3 (adducin 3)
- XIST (X inactive specific transcript)
- H2BC12L (H2B clustered histone 12 like)
- CLIP3 (CAP-Gly domain containing linker protein 3)
- MVP (major vault protein)
- S100A4 (S100 calcium binding protein A4)
- CCN3 (cellular communication network factor 3)
- PDGFC (platelet derived growth factor C)
- E2F2 (E2F transcription factor 2)
- CXCR4 (C-X-C motif chemokine receptor 4)
- REEP1 (receptor accessory protein 1)
- FXYD3 (FXYD domain containing ion transport regulator 3)
- ALDH1A1 (aldehyde dehydrogenase 1 family member A1)
- TDRD7 (tudor domain containing 7)
- AQP1 (aquaporin 1 (Colton blood group))
- IRF9 (interferon regulatory factor 9)
- NME3 (NME/NM23 nucleoside diphosphate kinase 3)
- BBLN (bublin coiled coil protein)
- ME2 (malic enzyme 2)
- H1-2 (H1.2 linker histone, cluster member)
- SOX2 (SRY-box transcription factor 2)
- POLD4 (DNA polymerase delta 4, accessory subunit)
- IDH1 (isocitrate dehydrogenase (NADP(+)) 1)
- SUCLG2 (succinate-CoA ligase GDP-forming subunit beta)
- PBXIP1 (PBX homeobox interacting protein 1)
- CYFIP2 (cytoplasmic FMR1 interacting protein 2)
- CMC4 (C-X9-C motif containing 4)
- MEIS1 (Meis homeobox 1)
- GOLGA8H (golgin A8 family member H)
- ABCA1 (ATP binding cassette subfamily A member 1)
- C1RL (complement C1r subcomponent like)
- MYLK (myosin light chain kinase)
- ROBO1 (roundabout guidance receptor 1)
- PYGL (glycogen phosphorylase L)
- FGFR3 (fibroblast growth factor receptor 3)
- ABLIM1 (actin binding LIM protein 1)
- ELOB (elongin B)
- PLP1 (proteolipid protein 1)
- LXN (latexin)
- SULT1A1 (sulfotransferase family 1A member 1)
- PLAAT4 (phospholipase A and acyltransferase 4)
- RARRES2 (retinoic acid receptor responder 2)
- BEX1 (brain expressed X-linked 1)
- BBOX1 (gamma-butyrobetaine hydroxylase 1)
- BEX4 (brain expressed X-linked 4)
- APOD (apolipoprotein D)
- BTG2 (BTG anti-proliferation factor 2)
- MAGED2 (MAGE family member D2)
- GSTA4 (glutathione S-transferase alpha 4)
- CKB (creatine kinase B)
- F13A1 (coagulation factor XIII A chain)
- ID4 (inhibitor of DNA binding 4)
- NEK1 (NIMA related kinase 1)
- CRYAB (crystallin alpha B)
- MXI1 (MAX interactor 1, dimerization protein)
- IFITM1 (interferon induced transmembrane protein 1)
- KLF5 (KLF transcription factor 5)
- PMP2 (peripheral myelin protein 2)
- JUN (Jun proto-oncogene, AP-1 transcription factor subunit)
- SCRG1 (stimulator of chondrogenesis 1)
- VAT1 (vesicle amine transport 1)
- ST6GALNAC2 (ST6 N-acetylgalactosaminide alpha-2,6-sialyltransferase 2)
- YPEL5 (yippee like 5)
- LCN2 (lipocalin 2)
- TMOD1 (tropomodulin 1)
- ELP1 (elongator acetyltransferase complex subunit 1)
- DHX40 (DEAH-box helicase 40)
- HCFC1R1 (host cell factor C1 regulator 1)
- SH3BGRL (SH3 domain binding glutamate rich protein like)
- MEF2C (myocyte enhancer factor 2C)
- CLU (clusterin)
- GSTA1 (glutathione S-transferase alpha 1)
- ACKR3 (atypical chemokine receptor 3)
- GAS1 (growth arrest specific 1)
- ST6GAL1 (ST6 beta-galactoside alpha-2,6-sialyltransferase 1)
- SLPI (secretory leukocyte peptidase inhibitor)
- RETREG1 (reticulophagy regulator 1)
- H2AC6 (H2A clustered histone 6)
- COL21A1 (collagen type XXI alpha 1 chain)
- LMBRD1 (LMBR1 domain containing 1)
- SELENBP1 (selenium binding protein 1)
- CEACAM6 (CEA cell adhesion molecule 6)
- EHD3 (EH domain containing 3)
- ATP1B1 (ATPase Na+/K+ transporting subunit beta 1)
- RRAD (RRAD, Ras related glycolysis inhibitor and calcium channel regulator)
- CRISP3 (cysteine rich secretory protein 3)
- COL11A1 (collagen type XI alpha 1 chain)
- ERBB3 (erb-b2 receptor tyrosine kinase 3)
- METRN (meteorin, glial cell differentiation regulator)
- CLCA2 (chloride channel accessory 2)
- CD99 (CD99 molecule (Xg blood group))
- ADIRF (adipogenesis regulatory factor)
- PRAF2 (PRA1 domain family member 2)
- EGFL6 (EGF like domain multiple 6)
- DBI (diazepam binding inhibitor, acyl-CoA binding protein)
- AHNAK (AHNAK nucleoprotein)
- NUPR1 (nuclear protein 1, transcriptional regulator)
- NIPSNAP1 (nipsnap homolog 1)
- ANXA4 (annexin A4)
- TPGS2 (tubulin polyglutamylase complex subunit 2)
- LAGE3 (L antigen family member 3)
- SCAND1 (SCAN domain containing 1)
- OSR2 (odd-skipped related transciption factor 2)
- DTNA (dystrobrevin alpha)
- IDS (iduronate 2-sulfatase)
- ERBB2 (erb-b2 receptor tyrosine kinase 2)
- TRIM22 (tripartite motif containing 22)
- ASS1 (argininosuccinate synthase 1)
- TRIM2 (tripartite motif containing 2)
- SCGB2A1 (secretoglobin family 2A member 1)
- DUSP1 (dual specificity phosphatase 1)
- CDKN1C (cyclin dependent kinase inhibitor 1C)
- SULT1A2 (sulfotransferase family 1A member 2)
- AHNAK2 (AHNAK nucleoprotein 2)
- TMT1A (thiol methyltransferase 1A)
- CCNG2 (cyclin G2)
- EFNA1 (ephrin A1)
- SOX4 (SRY-box transcription factor 4)
- MTSS1 (MTSS I-BAR domain containing 1)
- OSBPL9 (oxysterol binding protein like 9)
- BTBD3 (BTB domain containing 3)
- FADS1 (fatty acid desaturase 1)
- ORAI3 (ORAI calcium release-activated calcium modulator 3)
- TP53TG1 (TP53 target 1)
- GNAS (GNAS complex locus)
- PBX1 (PBX homeobox 1)
- GSN (gelsolin)
- NOTCH1 (notch receptor 1)
- CCDC92 (coiled-coil domain containing 92)
- WNT5A (Wnt family member 5A)
- NSG1 (neuronal vesicle trafficking associated 1)
- RNASE1 (ribonuclease A family member 1, pancreatic)
- LOX (lysyl oxidase)
- HMGN3 (high mobility group nucleosomal binding domain 3)
- KRT15 (keratin 15)
- NINJ1 (ninjurin 1)
- OLFM4 (olfactomedin 4)
- LGR4 (leucine rich repeat containing G protein-coupled receptor 4)
- QPRT (quinolinate phosphoribosyltransferase)

Down-regulated or lower (110):
ACSL1, ACTN1, ALDH1A3, ARHGDIA, ASNS, ATP13A3, BCAT1, BOP1, CA2, CALM3, CCDC86, CCNA2, CCND1, CD164, CD320, CD36, CDC25A, CDCA4, CDK1, CEACAM1, CEMIP2, CHEK1, CHI3L1, CHORDC1, COL4A2,
COL6A1, DDX3Y, DKK1, DSCC1, DTL, DUSP4, DUSP6, EFHD2, EIF2S1, EIF3B, ETV4, FABP4, FABP5, FEN1, FKBP11, FN1, FOSL1, GEM, GINS2, GRWD1, GTPBP4, GUCY1A1, HBEGF, HMGA2, HSP90AA1,
HSPA8, HSPD1, HSPH1, IER3, IL1R2, ITGB5, KCTD12, LPL, LTB, LTF, LYZ, MAFF, MAP2K3, MCM10, MCM4, MTHFD2, MYBL1, MYBPC1, MYO1B, NCAPD3, NOP16, NOP56, NRN1, NTS, NUP62,
PGC, PHLDA1, PLAUR, POLE2, POLR1G, RAN, RBP4, RFC3, RRM2, RRS1, SDC2, SLC16A3, SLC20A1, SLC5A6, SLCO4A1, SMCO4, SPRY2, SPRY4, STK17A, STX1A, SYNCRIP, TBC1D4, TFRC, TLR4, TMEM70,
TNFRSF11B, TOMM40, TRAC, TRBC1, TRIP13, TUBB2A, UAP1, UPP1, WSB2, YRDC

Gene list: LJP008 A375 24H-PD-0325901-0.12
